# Perturb_7808_KD_ACIN1_SRP075202

Organism: Homo sapiens
Source: Harmonizome dataset PerturbAtlas Signatures of Differentially Expressed Genes for Gene Perturbations
Set type: gene perturbation
Association: gene-gene perturbation associations by differential expression of gene A following perturbation of gene B
Measurement: gene expression by RNA-seq

KD perturbation targeting ACIN1 in HeLa cell line (Study accession: SRP075202) (PerturbAtlas)

Increased expression (100):
- RDH10 (retinol dehydrogenase 10)
- FSCN1 (fascin actin-bundling protein 1)
- ATF4 (activating transcription factor 4)
- EIF6 (eukaryotic translation initiation factor 6)
- RBM3 (RNA binding motif protein 3)
- CAD (carbamoyl-phosphate synthetase 2, aspartate transcarbamylase, and dihydroorotase)
- RBMX (RNA binding motif protein X-linked)
- CORO1C (coronin 1C)
- LBR (lamin B receptor)
- SLC16A3 (solute carrier family 16 member 3)
- TM4SF1 (transmembrane 4 L six family member 1)
- TPM3 (tropomyosin 3)
- HMGN2 (high mobility group nucleosomal binding domain 2)
- TFRC (transferrin receptor)
- SMC4 (structural maintenance of chromosomes 4)
- EIF2S3 (eukaryotic translation initiation factor 2 subunit gamma)
- TOP2B (DNA topoisomerase II beta)
- TOP2A (DNA topoisomerase II alpha)
- COTL1 (coactosin like F-actin binding protein 1)
- INTS1 (integrator complex subunit 1)
- ASS1 (argininosuccinate synthase 1)
- CTPS1 (CTP synthase 1)
- EIF1AX (eukaryotic translation initiation factor 1A X-linked)
- TPX2 (TPX2 microtubule nucleation factor)
- TMEM245 (transmembrane protein 245)
- TRIM33 (tripartite motif containing 33)
- PPP1CC (protein phosphatase 1 catalytic subunit gamma)
- DDX18 (DEAD-box helicase 18)
- RAI14 (retinoic acid induced 14)
- SFPQ (splicing factor proline and glutamine rich)
- PALLD (palladin, cytoskeletal associated protein)
- NCAPD2 (non-SMC condensin I complex subunit D2)
- HNRNPDL (heterogeneous nuclear ribonucleoprotein D like)
- PRELID3B (PRELI domain containing 3B)
- STMN1 (stathmin 1)
- BZW1 (basic leucine zipper and W2 domains 1)
- SERBP1 (SERPINE1 mRNA binding protein 1)
- PODXL (podocalyxin like)
- ANLN (anillin, actin binding protein)
- DDB1 (damage specific DNA binding protein 1)
- H1-0 (H1.0 linker histone)
- RACGAP1 (Rac GTPase activating protein 1)
- ECT2 (epithelial cell transforming 2)
- PTMA (prothymosin alpha)
- KHDRBS1 (KH RNA binding domain containing, signal transduction associated 1)
- TARS1 (threonyl-tRNA synthetase 1)
- U2AF2 (U2 small nuclear RNA auxiliary factor 2)
- PTPRF (protein tyrosine phosphatase receptor type F)
- CD46 (CD46 molecule)
- USP1 (ubiquitin specific peptidase 1)
- TCOF1 (treacle ribosome biogenesis factor 1)
- AARS1 (alanyl-tRNA synthetase 1)
- GLO1 (glyoxalase I)
- CHKB (choline kinase beta)
- CLUH (CLUH binding protein of NUMT mRNA)
- ANP32E (acidic nuclear phosphoprotein 32 family member E)
- MUC13 (mucin 13, cell surface associated)
- BUB1 (BUB1 mitotic checkpoint serine/threonine kinase)
- NASP (nuclear autoantigenic sperm protein)
- HNRNPU (heterogeneous nuclear ribonucleoprotein U)
- FASN (fatty acid synthase)
- HERC4 (HECT and RLD domain containing E3 ubiquitin protein ligase 4)
- HNRNPL (heterogeneous nuclear ribonucleoprotein L)
- RRM1 (ribonucleotide reductase catalytic subunit M1)
- PTPN11 (protein tyrosine phosphatase non-receptor type 11)
- MCL1 (MCL1 apoptosis regulator, BCL2 family member)
- DKK1 (dickkopf Wnt signaling pathway inhibitor 1)
- ILF3 (interleukin enhancer binding factor 3)
- PCSK9 (proprotein convertase subtilisin/kexin type 9)
- NUCKS1 (nuclear casein kinase and cyclin dependent kinase substrate 1)
- PPA1 (inorganic pyrophosphatase 1)
- SLC38A1 (solute carrier family 38 member 1)
- UBA1 (ubiquitin like modifier activating enzyme 1)
- RRM2 (ribonucleotide reductase regulatory subunit M2)
- HNRNPC (heterogeneous nuclear ribonucleoprotein C)
- HNRNPD (heterogeneous nuclear ribonucleoprotein D)
- ACLY (ATP citrate lyase)
- TMPO (thymopoietin)
- DDX5 (DEAD-box helicase 5)
- FSTL1 (follistatin like 1)
- ARL6IP1 (ARL6 interacting reticulophagy regulator 1)
- GRSF1 (G-rich RNA sequence binding factor 1)
- CDC20 (cell division cycle 20)
- LANCL1 (LanC like glutathione S-transferase 1)
- NEFH (neurofilament heavy chain)
- PSAT1 (phosphoserine aminotransferase 1)
- FUS (FUS DNA/RNA binding protein)
- KRT18 (keratin 18)
- AURKA (aurora kinase A)
- SUPT16H (SPT16 homolog, facilitates chromatin remodeling subunit)
- DHX15 (DEAH-box helicase 15)
- FLNA (filamin A)
- CLIC4 (CLIC family member 4)
- OLR1 (oxidized low density lipoprotein receptor 1)
- H3-3A (H3.3 histone A)
- KRT8 (keratin 8)
- H2AZ2 (H2A.Z variant histone 2)
- H2AZ1 (H2A.Z variant histone 1)
- NCAPG2 (non-SMC condensin II complex subunit G2)
- NOLC1 (nucleolar and coiled-body phosphoprotein 1)

Decreased expression (100):
PRDM1, GABRA3, RSPO3, KMT2A, TMEM175, OSGIN1, NDST4, AKR1C2, BTC, NEK10, FBXL2, DIRAS3, VAMP5, ARSD, KCNU1, TPPP, MYO16, BMP2, RASSF6, ATOH8, SLC44A3, IDUA, STC1, PCDH9, SKIDA1,
LURAP1L, LOC728392, FRMD4B, GATA3, LAMA4, ZSCAN31, MCRIP1, ALX1, COL24A1, GBP2, GBP1, CRYBG1, TMEM116, THSD7A, ABCC2, CMKLR2, GASK1B, LIPC, SVEP1, VIT, MSRB2, LMF1, OPN3, IL7R, PDE4B,
CFH, COL17A1, ALPG, BCLAF3, DPM3, ST6GAL1, DYNC2LI1, DKK3, PLA2R1, EPB41L4A, SELENOP, FBXW10B, CYP24A1, MAP2, ALPI, LHPP, GLIPR1, MMAB, ALDH3A1, DCN, VAV3, EPHA5, CYP3A5, MAOB, CCN3,
MR1, CLCA2, SLCO5A1, SEC31B, ANKRD1, NCKAP5, VIPR1, SESN3, AREG, ANK1, TP53INP1, PPEF1, PAPPA, SLITRK6, ATAT1, ABCG1, ABCG2, ALPK1, FAAH2, PRSS56, TIGAR, IL1RAP, AK9, CACFD1, CAB39L
